CLUH
Homo sapiens, CM4AI KOLF21J CRISPRi Gene Perturbation Atlas, Harmonizome

Up-regulated genes (260):
AAMDC, ABCA8, ACOT12, ACRBP, ADAD2, ADCY4, AGBL5, AIRE, AKAP12, ANKRD62, ARHGAP15, ARL15, ATF1, AZIN2, BCAM, BTBD19, C1orf202, CAPN14, CASP9, CCR8, CD2AP, CD79A, CD8B, CDHR4, CEACAM20,
CELA3A, CFAP97D1, CHAT, CHCT1, CHRD, CHRM1, CIDEB, CIMIP7, CKLF, CNTFR, COL6A5, COPZ2, CPB2, CPLX1, CREB3L2, CREB3L3, CRYBG2, CSNK2A2IP, CST11, CTNS, CYP19A1, DEFB124, DIRAS3, DNAAF8, DRC11L,
DSC1, DSG3, EIF2B4, ELOVL3, ENTPD3, ENTREP1, EPOP, F2, F2RL2, FAM110D, FAM111A, FAM169A, FAM3D, FBXO40, FES, FGF10, FKBP1B, FKBP9, FOLR3, FOXE3, FPR1, GALP, GAMT, GDF9, GGT7,
GID8, GLRA1, GLT6D1, GNAT3, GPX5, GRIPAP1, H4C12, HBA2, HDIP1, HELT, HMX1, HNRNPA1, IGSF3, IKBKE, IL21R, IL40, IL6, INPP5K, ISM1, ITGB3, ITPRIPL1, KBTBD3, KCNA1, KCNK4, KDM4A,
KHDC3L, KLHL32, KLHL42, KLHL6, KLRK1, KRT222, LCN2, LCT, LHX9, LIPH, LOC112694756, LOC124903233, LOC124906010, LPAR4, LYPLA1, MAP3K19, MC1R, MDFIC2, MEPE, MFAP5, MGAT4D, MIER1, MILR1, MKX, MORN5,
MPIG6B, MR1, MS4A13, MS4A6E, MSANTD5, MST1R, MYF6, MYO18A, MYO1A, NACC2, NANOS2, NAV3, NBPF10, NECTIN4, NFAM1, NOL4, NR2C1, NXPH1, NYX, OR10A2, OR11G2, OR2AG1, OR2L2, OR4M2, OR52N4,
OR56A4, OR5P3, OXT, PABPC1L2B, PAPOLB, PAX2, PAX8, PCDHGA4, PCGF2, PCLAF, PDF, PENK, PGM5, PHOX2A, PIK3R6, PKD2L1, PLAUR, PLB1, PLIN1, PLPP1, PMP2, PNMA8C, POTEF, POTEJ, PPP4R3A,
PRB1, PRSS56, PTGFR, PTGS2, PTPRN, PTS, PVRIG, QRFP, RAPSN, RASAL3, RBP3, RFTN2, RFX6, RGCC, RGS13, RIF1, RSPH10B, RTL1, SCAF4, SCGN, SCRG1, SDSL, SELENOP, SEMA3E, SEMA3G,
SERPINC1, SGPP2, SIGLEC16, SIPA1L3, SLAMF6, SLC22A14, SLC22A16, SLC39A12, SLC51A, SLC66A2, SLFN11, SMIM43, SOST, SOWAHB, SOX18, SP7, SPAAR, SPINT4, SRP54, ST7, STAM2, STARD13, TAS2R13, TCERG1L, TEX11,
TEX35, THUMPD3, TLR8, TMEM119, TMF1, TMPRSS11E, TNFRSF10C, TNFSF18, TRIR, TRPV5, TSPAN19, TUG1, UBE2U, UBN2, UCN, UCP3, UPK1B, UQCC4, USP26, VSIR, WDFY3, WDHD1, WDR37, WDR93, XIRP2,
ZBTB26, ZFYVE16, ZIM2, ZMAT5, ZMYM6, ZNF140, ZNF280D, ZNF445, ZNF99, ZUP1
